Set: CRCGN010_HEPG2_24H:K10
Species: Homo sapiens
Database: Harmonizome dataset Carcinogenome Chemical Perturbation Carcinogenicity Signatures
Description: vorinostat 2.5 um perturbation at 24 h in HEPG2 (Carcinogenome)
Set type: small molecule perturbation
Association: gene-small molecule perturbation associations by differential expression of gene following small molecule perturbation
Measurement: gene expression by L1000 assay

Increased expression (703):
FOXO4, LGMN, UBE2L6, DNM1, STX1A, PLA2G15, CBR1, SKIC2, ST3GAL5, POLD4, H2BC12, TBPL1, INTS3, ALDOC, DFFA, GFOD1, TAC4, CHMP6, HMOX1, CARMIL1, RPS6KA1, MLLT11, CEBPZ, CCND3, NR3C1,
MVP, TCEA2, GNAI2, SATB1, PRKCD, DUSP6, PTPN1, NIT1, ZFP36, ARFIP2, ANO10, ALAS1, CGRRF1, CNPY4, MCOLN1, BAMBI, TBC1D10C, ABHD4, TMEM50A, FURIN, H2BC21, BBC3, DNAJB2, TXNL4B, NOTCH1,
GPR162, COG7, OSTF1, EPN2, IGFBP3, CALM3, UNC93B1, MYC, ABCC5, ZNF646, STXBP2, TIPARP, NUCB2, CEMIP2, GRN, ZNF696, ELAVL3, TNFSF12, KIF5C, FAM110D, TNFSF9, ABHD6, KHDC4, LSR, H2AC6,
COG2, TERF2IP, AMDHD2, APBB1, CYCS, TMCO1, KCTD17, NUDT9, CXCL2, CYP11B2, H2BC5, SYP, CYTH1, RSU1, TLE6, SNAPC2, BNIP3L, SLC8B1, DYRK3, FBXO2, RBBP5, TCF15, TSHZ2, LYN, IKBKE,
UBE3C, EGR1, IQCC, IGF1R, CAB39, SLC25A4, ARL3, NPDC1, PHF1, STIMATE, PPARD, RAB11FIP1, DDB2, BPHL, H2BC4, CYB561, NLGN3, USP20, FPGS, MYO9A, SLC12A9, NCOA3, CASP9, LIG4, SEMA6C,
H1-2, CATSPER2, SNX7, CELF3, ACAD10, USP6NL, HABP4, ATG2A, AARS1, MAGEH1, MAPK3, TRIM62, TXNRD1, HINFP, USB1, NPHS1, MAPK8IP2, TRAPPC6A, TDRD7, AMN, ATP1B2, RTN2, TNFRSF13B, ZCCHC14, CLDN6,
KIF3A, PLCH2, INPP1, ABCF3, ABCG1, SSTR3, VAMP4, CASP3, ATP6V0B, ADGRD2, PIAS3, CASP2, ADGRE5, CYP2A13, CCDC71, ORMDL2, SETD1A, KIFC3, DENND2D, DOK4, BORCS6, SH3BP1, IGFALS, CATSPERH, CSNK1G1,
TBX4, ZBTB22, SMIM40, ROM1, SDK2, WDR47, ATP6V1D, NXPH4, TJP1, KLHL24, PTP4A3, ARAP1, FABP2, NR1H2, COPB2, CDKN2D, UBTD1, TWF2, RBKS, KIAA0319, TTLL3, YPEL5, HDAC7, CDH15, RFNG,
LZTS3, HPCAL4, RAB21, ERI3, TBXA2R, PHF20L1, ERCC2, DOHH, SQSTM1, LRP10, INTS5, STXBP1, SH2B1, DPF1, ARPIN-AP3S2, GABARAPL2, PBXIP1, MNAT1, NT5C2, SPI1, RAC2, NEU2, PDE6D, MARK4, LRPAP1,
MPPED2, ASB6, BEST1, PAFAH1B2, FOXC2, H2AC7, NFAT5, EIF3E, CDC20, FCHO1, FXYD7, CCDC92, APH1B, PCDH1, STX5, TPPP, GAL3ST4, SETD3, HSD17B14, ARVCF, GPR20, RAB6B, NUTF2, ZFC3H1, CARD10,
HCFC2, CDPF1, PRKACG, CHN1, ARMCX4, HTRA1, ALX3, ICAM1, GPR45, TUBG2, UNC13A, ZMAT3, TRIM45, FKBP6, ARID5A, RUSC2, CISD1, KLF7, SPTBN4, LY6H, H2BC9, VAT1, RAB3A, MYOG, PIK3R2,
CREG1, ZNF224, MED13L, DNAAF3, TREM2, MAP7, TUBA4A, OSGIN1, HLA-E, ITGA5, PLK3, HUNK, PPP1R16B, CORO7-PAM16, TRIM23, RBM12B, SFXN3, HS3ST2, OPTN, CHMP1B, MAP4K2, GPN3, TMSB10, CDR2L, RPS6KB2,
SCYL3, LTK, ZNF205, FRMD4B, DCAF10, EDNRA, CYP17A1, NFKBIL1, ETV6, HIGD1B, GSTM2, CIC, KIAA1614, MACO1, OCEL1, SSR3, ANGPT2, PTAFR, MTERF3, IFI6, EVX1, EIF3H, PICK1, FAM131A, MAPRE3,
BACE2, GABRD, PRKAG2, PDE3A, RARA, NPR1, RAP1B, CDK9, SPEG, NOX5, MYLIP, NECAP2, ZBP1, SHARPIN, NPFFR1, ID2, MKLN1, AGPAT4, PIK3R3, GRAPL, PLPPR2, CEP162, NFIA, NALF1, GCC2,
RNF122, GAS6, TUT4, HECTD3, GPSM3, WHR1, GSTP1, EBNA1BP2, PSMD9, UBE4A, TMEM121, STAT2, CD82, FBXL12, VPS35, EML2, SERTAD3, ABCB9, CTR9, XRCC2, PPP2R5A, RUNDC3A, LOC127933115, OSTM1, DTX2,
FASTKD5, ATP6V0D1, ZNF611, PSIP1, UBQLN2, FKBP8, FAM107A, AK5, MLEC, ZSCAN26, HMX1, CAP1, THEMIS2, SLC25A44, LSM14B, DDN, GET1, UBE2W, CYP21A2, PIK3R4, SLC13A2, SLC46A3, YJU2B, NRIP2, TMEM184B,
NSG2, SHC1, SIRT2, TRAFD1, GOLGB1, IFT46, DNM3, SZT2, CTSB, MADD, CCIN, PIM2, IST1, PLCB3, EIF2S3, TREM1, SPIN2A, RND1, CRX, PGF, DOK7, PAIP2B, RB1CC1, GNB5, SLC2A6,
SH3BP5, PRLH, GBX1, ST3GAL2, CHST8, GUCY1A2, ENPP4, RARRES1, C3AR1, PXMP4, ADAMTSL2, CLPTM1, KCNAB3, SNX15, ATF7, KIF3C, MRNIP, XRCC1, NUDCD3, ARMCX5-GPRASP2, GJA4, TRAPPC3, SLC9A5, SNPH, KANK3,
CCDC57, NME7, LMBR1L, RAPGEF4, KIF3B, TGFB1, HIC1, AKAP8L, ZNF250, SYT12, ZFR2, COL21A1, FOXC1, DNAAF8, TRADD, TAF1, DHX16, CHRNE, HDAC5, MEF2D, TP53BP1, LSM1, PI4K2A, FKBPL, BCL3,
TTBK2, SLCO3A1, FUT7, STUB1, TRPS1, CCR6, NMRK2, ZNF816, RASA4B, GRIA2, ZNF112, TASL, SIRPA, POU6F1, MOCS1, FFAR3, LDAF1, SCARB1, HSPA1B, ZBTB7B, EFNB2, PINK1, CSRNP3, CNNM4, ADAP2,
MTMR14, DUX4, PAOX, UNC45A, PRUNE1, ADAM10, ATG12, WFDC2, MYL7, HEY2, TNFSF10, TRAF6, BCAS4, MAGEA9B, TCN2, ASAP3, HPSE, RAB36, ARL4D, TK2, IQSEC2, SPTLC2, CDH22, MYCT1, ST6GALNAC4,
TIMP2, ACP5, SCAI, LEMD3, CACNG1, CLSTN3, FBLN2, PTPN12, GDAP2, TKTL1, DRAP1, IL11, IFNAR2, RING1, ZNF79, DYNC2I1, SCAMP5, EEF1AKMT4-ECE2, L3MBTL1, TYW2, DBNDD2, GPR137B, VWA7, MARK2, GM2A,
TFE3, GLI1, PRDX1, ATP6V1G2, CPLX3, MUC3B, CALCRL, VPS53, ARHGEF18, ERCC5, GSDMB, KRT3, SACK1E, HSPA1A, CAMLG, MMP24-AS1-EDEM2, SMIM29, CHMP7, PRKCQ, CCDC30, ID3, EGFL7, ATP6V1E1, CST4, PPP1R13B,
WNT8B, SARAF, AKTIP, JPH2, VPS11, C1QL1, FBXL15, MMRN2, INTS8, KCNA4, NYNRIN, ARPC4-TTLL3, SMYD3, YIPF2, CHRFAM7A, PCDHA9, MDFI, AGAP2, CLBA1, GOLGA2, CCDC28A, CHMP1A, TOMM40, TBC1D15, EPHX1,
KCNJ5, MALT1, DAG1, THSD7A, SGCE, ZNF362, ADARB1, TMEM59L, CCNJL, LINC02762, ZNF506, ICAM5, CSRNP2, PDCD1, TAF4B, HSF1, DOK1, CIB2, SCPEP1, USP48, SNTA1, GATA2, CCL3L3, CHGB, CTF1,
SYNDIG1, SCGB1D1, KCNJ2, SGMS1, ZNG1A, PPFIA3, BBS4, ERCC6, TEX10, FUZ, CALHM2, LOC107986346, FGFR1, PMS2, ADGRL1, APOL2, ATM, PCDHGB5, CALCOCO1, TRIB1, SPTBN5, HEY1, EFCAB14, PTMS, CBX7,
DKKL1, CFB, CD9, KLK14, TESPA1, H2AC19, GPBP1L1, MAGEB2, UBXN1, MTCH1, MYO5A, IL17RA, MAF, LAMC3, ATP1B3, SLC6A7, KCNB1, FAM174B, FOLR3, GNS, SLC17A7, ITM2C, STAT3, DNAJB1, HYDIN,
ATL2, OPRD1, OR7C2, DNAH3, SIK2, MAGT1, CTNNB1, RXRB, SALL2, OXR1, GMCL1, CP, HLA-A, GOLGA7, RNF167, SH2D3A, ADAMTS5, FGD6, ASIC4, TOR1B, EFNA1, RASGRP2, SLC27A6, NAALADL1, SLC9A1,
CAMK1D, CDK5R2, NMT2

Decreased expression (421):
PLEKHJ1, SLC5A6, KEAP1, TCERG1, RPIA, CD320, PSMG1, UBE2C, SUV39H1, LOC124907782, HMGA2, ADI1, PLOD3, LSM6, FOSL1, RRAGA, PGM1, TCTN1, ETFB, CCNB2, CNDP2, POLE2, CCNA2, DERA, TRIB3,
MELK, STAP2, GTPBP8, STAMBP, SACM1L, PCBD1, PLK1, SPAG7, NNT, CRELD2, ITGB5, FBXO7, GLOD4, CDK1, NFKBIA, PCCB, FAIM, DSG2, NUP85, MYBL2, DCTD, ECH1, PPP2R3C, CRYZ, TLCD3A,
SOAT2, CCDC86, SQOR, CDK4, MAPK13, PROS1, MRPS2, MRPS16, LAP3, GALE, SYPL1, AURKB, TMEM97, MRPL12, MYLK, HMGCS1, BNIP3, VDAC1, NUP88, TMEM109, CHEK1, SLC35F2, ERBB2, NCK2, DNM1L,
CDC25A, LRRC41, FOXM1, PHF2, BUB1B, DCK, HMGCR, SMC4, SCCPDH, CRTAP, TSPAN6, POLR2I, ZMIZ1, ICAM3, RCC1L, ERO1A, CEBPA, ITGAE, HADH, PCK2, TNFRSF21, ENOPH1, LANCL2, ACOT2, MICALL1,
SPAG4, KIF11, ATF5, MAPKAPK5, RFC2, SLC7A5, TIMM9, ANXA7, LPGAT1, NIT2, TPM1, PUF60, RAP1GAP, CHAF1B, MSRA, SNRPA, AURKA, USP39, PSMB10, NSD2, GNPDA1, TSPAN4, DECR1, PMF1-BGLAP, ABL1,
TLR4, PXMP2, BIRC5, KLHL21, OIP5, NUP62, KIF14, PTER, FANCG, EIF3J, HSPD1, TMEM33, MAD2L1, DEPDC1, HEBP1, PAICS, DUT, BORA, MPDU1, PSMA3, RNASE7, RBM15B, NCAPH, CCL19, PLK4,
ACOD1, BARD1, KIF15, PSAT1, RFC3, TFDP1, CAAP1, DDX3Y, ANAPC1, FBXO5, LSM5, TMEM147, KRCC1, NUBP2, CDCA8, FAM174C, CHD1L, NUDT15, PROSER1, EXOSC8, IGFBP1, SLC35B1, PLS1, POLK, AHSG,
ASGR2, RRS1, RBX1, CASC3, SPC25, MLH1, AIMP1, HEATR1, AKT1, PSMB6, ZBTB35, BMAL2, PARPBP, SKA1, PIEZO1, PPRC1, GPHN, MRPL19, DNAJC9, PHF11, GAR1, GTPBP6, MCCC2, AMBP, CDT1,
PPP1R8, CEBPG, UBXN8, DPP3, ISOC1, OXCT1, PYCR1, ACYP2, MAPK6, ERAL1, SOX4, TTK, NENF, CTDNEP1, DTL, SRMS, DLGAP5, MRPL35, FXN, VCP, VAV3, SERPINC1, CENPA, AIMP2, ALG8,
LRIG1, CCNB1, CHURC1-FNTB, CPNE3, POLA2, CHAF1A, B4GAT1, IPO5, YKT6, HMMR, MRPS7, GTSE1, SCD, NUP54, GBE1, SETMAR, MRPL58, RPH3AL, SUMO4, PIH1D1, PPIC, ALDH5A1, ELAC2, SHMT2, SLC7A1,
QTRT1, HOXB9, MBNL3, MTA1, AGA, TXNDC9, TEAD4, ATXN10, QTRT2, TTC19, LYRM1, DSCC1, MYO19, MCM5, ITIH2, GUF1, NSMAF, VRK2, KIF23, NEIL3, APOA2, SARS2, ERCC6L, IGHMBP2, EVPL,
POLA1, FDFT1, EXO1, DEAF1, APOH, ZBED1, DCAF17, ADPGK, PIP4K2B, USP22, SENP6, SLC25A13, DBF4, ASPSCR1, CENPX, GINS2, ZMYND11, MAPK1IP1L, RAB11FIP2, CMAS, SELL, CDC6, PFAS, SLC2A8, SMN2,
IDE, SYNE3, LRRC40, MLST8, SPATA20, ANP32B, LAGE3, MOCS2, EPCAM, ORM2, ENTPD6, URB2, PTCD3, RPS6KA3, MCM10, CDK5R1, AVEN, TMA16, TOP2A, CARS2, PARP2, PHF10, CD36, EIF2B4, GTF2IRD1,
ST6GALNAC2, SERPINA1, KANK1, UBA5, POLE, IFRD2, ACY1, NCAPD3, SLC2A1, KIF18B, DNAJC11, PLGRKT, ZWINT, YAP1, EPB41L2, DARS2, XRCC3, APOC3, RBFA, ELOVL2, ZFYVE21, BGLAP, HDAC2, LARS2, E2F8,
XPO7, COX16, FIRRM, BDH1, SINHCAF, TICAM1, NDC1, AGMAT, TNIP1, ADGRA3, C5, A1CF, MRPS30, SLC20A1, NUP153, AEBP1, NFYB, FAM193A, HDDC2, NCOR1, PDCD5, TIMCC, TCEAL4, ZNF274, TIPIN,
WDHD1, C1QBP, TMED5, ATP4B, ARL14, GOSR1, ASPM, MRPL11, MORC4, FOXRED2, SORD, RABL6, SLC27A2, CTSL, MRPL39, RCL1, MKI67, KYAT3, TXLNG, DMAC2L, CPNE2, HPD, PRC1, CELF2, MRM3,
TBCB, CD99, PTS, MANEA, MOK, CERS1, CERS2, MGST2, CDCA3, DENND4B, ACADVL, WEE1, TNKS2, PPIF, CAPN15, PUM3, RAD51AP1, DCXR, CCDC15, IMP4, HNRNPA3
